# Tideglusib

Organism: Homo sapiens
Source: Harmonizome dataset DeepCoverMOA Drug Mechanisms of Action
Set type: drug perturbation
Association: gene-small molecule associations by differential expression of gene following small molecule perturbation
Measurement: protein expression by mass spectrometry

High expression (99):
- FBXO41 (F-box protein 41)
- ZEB1 (zinc finger E-box binding homeobox 1)
- SBSN (suprabasin)
- PCBD2 (pterin-4 alpha-carbinolamine dehydratase 2)
- ANKEF1 (ankyrin repeat and EF-hand domain containing 1)
- PCBD1 (pterin-4 alpha-carbinolamine dehydratase 1)
- LSM11 (LSM11, U7 small nuclear RNA associated)
- SFXN5 (sideroflexin 5)
- LIMCH1 (LIM and calponin homology domains 1)
- CYBA (cytochrome b-245 alpha chain)
- ZNF761 (zinc finger protein 761)
- IGFBP3 (insulin like growth factor binding protein 3)
- ADM (adrenomedullin)
- ZNF35 (zinc finger protein 35)
- SPSB3 (splA/ryanodine receptor domain and SOCS box containing 3)
- MAGEA2 (MAGE family member A2)
- LDLRAP1 (low density lipoprotein receptor adaptor protein 1)
- HECA (HECA ribonucleoprotein granule regulator)
- INPP5J (inositol polyphosphate-5-phosphatase J)
- DUSP6 (dual specificity phosphatase 6)
- SLC6A8 (solute carrier family 6 member 8)
- TRIM62 (tripartite motif containing 62)
- TMEM135 (transmembrane protein 135)
- TAB3 (TGF-beta activated kinase 1 (MAP3K7) binding protein 3)
- FRRS1 (ferric chelate reductase 1)
- NIPA2 (NIPA magnesium transporter 2)
- SLC16A6 (solute carrier family 16 member 6)
- VGLL4 (vestigial like family member 4)
- FAM120C (family with sequence similarity 120 member C)
- FGB (fibrinogen beta chain)
- GUCD1 (guanylyl cyclase domain containing 1)
- CALU (calumenin)
- PIR (pirin)
- JPT1 (Jupiter microtubule associated homolog 1)
- ZFHX4 (zinc finger homeobox 4)
- AZGP1 (alpha-2-glycoprotein 1, zinc-binding)
- ZNF205 (zinc finger protein 205)
- CREB3L2 (cAMP responsive element binding protein 3 like 2)
- HEXD (hexosaminidase D)
- PALB2 (partner and localizer of BRCA2)
- PAIP2 (poly(A) binding protein interacting protein 2)
- GPR179 (G protein-coupled receptor 179)
- ZNF706 (zinc finger protein 706)
- ABHD18 (abhydrolase domain containing 18)
- ACTG1 (actin gamma 1)
- MCM9 (minichromosome maintenance 9 homologous recombination repair factor)
- BCLAF3 (BCLAF1 and THRAP3 family member 3)
- OTC (ornithine transcarbamylase)
- ARL13B (ARF like GTPase 13B)
- FAM199X (family with sequence similarity 199, X-linked)
- EPHA5 (EPH receptor A5)
- POF1B (POF1B actin binding protein)
- BMP8A (bone morphogenetic protein 8a)
- ZNF518B (zinc finger protein 518B)
- FERRY3 (FERRY endosomal RAB5 effector complex subunit 3)
- MAGEA6 (MAGE family member A6)
- MLXIPL (MLX interacting protein like)
- CCDC102A (coiled-coil domain containing 102A)
- AXIN2 (axin 2)
- NUS1 (NUS1 dehydrodolichyl diphosphate synthase subunit)
- DCAF5 (DDB1 and CUL4 associated factor 5)
- MYO18B (myosin XVIIIB)
- PLEKHA7 (pleckstrin homology domain containing A7)
- MYLK (myosin light chain kinase)
- GRK5 (G protein-coupled receptor kinase 5)
- CBX7 (chromobox 7)
- SCD (stearoyl-CoA desaturase)
- KIAA1191 (KIAA1191)
- SLC23A2 (solute carrier family 23 member 2)
- LMTK2 (lemur tail kinase 2)
- MED12L (mediator complex subunit 12L)
- SERF2 (small EDRK-rich factor 2)
- CLN3 (CLN3 lysosomal/endosomal transmembrane protein, battenin)
- C2CD4C (C2 calcium dependent domain containing 4C)
- MERTK (MER proto-oncogene, tyrosine kinase)
- ANO8 (anoctamin 8)
- MTHFD2L (methylenetetrahydrofolate dehydrogenase (NADP+ dependent) 2 like)
- VWA3B (von Willebrand factor A domain containing 3B)
- STARD3NL (STARD3 N-terminal like)
- ABITRAM (actin binding transcription modulator)
- KIZ (kizuna centrosomal protein)
- SREBF2 (sterol regulatory element binding transcription factor 2)
- ENTREP3 (endosomal transmembrane epsin interactor 3)
- ERO1B (endoplasmic reticulum oxidoreductase 1 beta)
- ZNF114 (zinc finger protein 114)
- HAS3 (hyaluronan synthase 3)
- ZBTB45 (zinc finger and BTB domain containing 45)
- SGSH (N-sulfoglucosamine sulfohydrolase)
- PLPP3 (phospholipid phosphatase 3)
- ERC2 (ELKS/RAB6-interacting/CAST family member 2)
- NAP1L1 (nucleosome assembly protein 1 like 1)
- HMGCR (3-hydroxy-3-methylglutaryl-CoA reductase)
- GORASP1 (golgi reassembly stacking protein 1)
- BLOC1S3 (biogenesis of lysosomal organelles complex 1 subunit 3)
- MTRF1 (mitochondrial translation release factor 1)
- CEP104 (centrosomal protein 104)
- MAP3K11 (mitogen-activated protein kinase kinase kinase 11)
- PREX1 (phosphatidylinositol-3,4,5-trisphosphate dependent Rac exchange factor 1)
- FBXO44 (F-box protein 44)

Low expression (98):
MED10, RPE, PLAUR, HGH1, ATXN7L3B, DMTN, INPP5E, SPEG, DDN, PLEKHG1, ALKBH5, HBB, ARHGEF35, USH2A, CHCHD4, RNASEH2C, TMSB10, SET, OSBPL1A, UBE2W, SH3RF2, MIIP, COA4, MXRA7, HERC6,
ERICH5, ETAA1, ZNF776, PEX19, RPLP1, SGTB, OBSL1, DBNL, FAM20C, CALB2, MYL3, TRO, UBQLN1, GON7, TPM1, SEMA4G, PEA15, SNX29, SELENOW, RPL36A, ASPHD2, MROH6, MYL6, ABHD17C, IRF9,
L1RE1, CIAO2B, ZNF791, MYBPC2, SLC41A2, POLR2J, BRK1, BBS1, DENND11, MIER2, UBQLN2, SLC43A3, FASTK, YPEL5, ZBTB43, VDR, UCHL5, KLHDC10, NCBP2AS2, RWDD1, MYCBP, TFG, PTMS, LYST, RTN1,
FZD3, DNAJC1, HINT2, SLC25A36, NUP62, BLOC1S6, ZNF92, HKDC1, LINS1, NUCB2, TTBK2, C9orf72, MED18, POLR3K, RPL10, ZNF580, GLRX5, GJC1, TAB2, FAM241B, ATP5IF1, MOCS2, HPCAL1

Link: https://pubchem.ncbi.nlm.nih.gov/compound/11313622
